Organism: Homo sapiens
Source: DSigDB
Evidence: expression signature from Connectivity Map microarrays

Down in HL60 cells (48):
ADGRA3, BCL11A, CBFA2T3, CCNE1, CCNE2, CCR2, CDCA3, CEBPA, CENPA, CENPF, DHX9, FEN1, FUT7, GEMIN4, GRAMD4, H2AX, ICMT, JADE2, KCTD12, KIAA0930, KIF20A, MAT2A, MIR636, MS4A6A, MSH6,
NFE2, NOP16, NT5DC2, P2RY2, PHB1, POLR1G, PRDM13, PRTN3, RITA1, RNASE2CP, RRS1, SDF2L1, SKP2, SLC29A1, SLC35F6, SLC7A6, SRSF2, TJP2, TMEM186, TRIM14, TUBA4A, TWNK, UNG

Up in HL60 cells (72):
GFPT1, SLC7A11, FLRT2, NAMPT, ACSL1, CAP2, KDM6B, TES, HIVEP1, CLEC7A, NFIL3, TSC22D3, GOT1, RPS6KA2, C3AR1, CLGN, ME1, CTH, PSPH, KLF4, BTG1, CCL4, GTPBP2, CCL20, PPM1E,
FYN, IL23A, ATF3, P2RX7, TNFAIP3, WIPI1, BIRC3, IER3, VEGFA, HIVEP2, EGR1, INHBE, PPP1R15A, NFKBIA, LOC100506403, FILIP1L, RELB, ENPP2, TNFAIP6, RBCK1, XAF1, CHAC1, ATF5, S100P, CMAHP,
CXCL8, RGS16, NIBAN1, SLC25A4, KCNG1, MOCOS, LY96, DDIT3, IL1B, MAP1LC3B, TRIB3, LOC100506718, EGR3, BCL3, GADD45A, RUNX1, ATP2B1, ACVR2A, ARAP2, TGIF1, EIF5, PHLDA1

Down in MCF7 cells (4):
HSPA1A, HSPA1B, HSPA2, RET

Up in MCF7 cells (48):
- AMOTL2 (angiomotin like 2)
- ARHGEF2 (Rho/Rac guanine nucleotide exchange factor 2)
- ASNS (asparagine synthetase (glutamine-hydrolyzing))
- ATF3 (activating transcription factor 3)
- BHLHE40 (basic helix-loop-helix family member e40)
- BNIP3L (BCL2 interacting protein 3 like)
- CBX4 (chromobox 4)
- CCNG2 (cyclin G2)
- CD55 (CD55 molecule (Cromer blood group))
- CEBPB (CCAAT enhancer binding protein beta)
- CEBPG (CCAAT enhancer binding protein gamma)
- CHAC1 (ChaC glutathione specific gamma-glutamylcyclotransferase 1)
- DDIT3 (DNA damage inducible transcript 3)
- DDIT4 (DNA damage inducible transcript 4)
- GADD45A (growth arrest and DNA damage inducible alpha)
- GDF15 (growth differentiation factor 15)
- GRB10 (growth factor receptor bound protein 10)
- GTPBP2 (GTP binding protein 2)
- H2AC7 (H2A clustered histone 7)
- H3C1 (H3 clustered histone 1)
- H3C10 (H3 clustered histone 10)
- H3C11 (H3 clustered histone 11)
- H3C12 (H3 clustered histone 12)
- H3C2 (H3 clustered histone 2)
- H3C3 (H3 clustered histone 3)
- H3C4 (H3 clustered histone 4)
- H3C6 (H3 clustered histone 6)
- H3C7 (H3 clustered histone 7)
- H3C8 (H3 clustered histone 8)
- INHBE (inhibin subunit beta E)
- KDM3A (lysine demethylase 3A)
- LPIN1 (lipin 1)
- MAP1B (microtubule associated protein 1B)
- MYC (MYC proto-oncogene, bHLH transcription factor)
- NDRG1 (N-myc downstream regulated 1)
- NFIL3 (nuclear factor, interleukin 3 regulated)
- NUPR1 (nuclear protein 1, transcriptional regulator)
- PCK2 (phosphoenolpyruvate carboxykinase 2, mitochondrial)
- PHLDA1 (pleckstrin homology like domain family A member 1)
- PMAIP1 (phorbol-12-myristate-13-acetate-induced protein 1)
- PSPH (phosphoserine phosphatase)
- SLC1A4 (solute carrier family 1 member 4)
- SLC7A11 (solute carrier family 7 member 11)
- TRIB3 (tribbles pseudokinase 3)
- TSC22D3 (TSC22 domain family member 3)
- TXNIP (thioredoxin interacting protein)
- VEGFA (vascular endothelial growth factor A)
- VLDLR (very low density lipoprotein receptor)

Up in PC3 cells (58):
CLIC4 SLC7A11 TRIB3 LARP6 NUPR1 PLIN2 KLF4 THBD PMAIP1 NEAT1 GADD45A CTH UPP1 AMIGO2 NFIL3 XBP1 VEGFA HMOX1 PPP1R15A JUN ADM MIR612 NDRG1 ATF3 SQSTM1
TSC22D3 IL33R SLC1A4 STC2 ASNS BHLHE40 PFKFB3 GDF15 CXCL3 CEBPB DDIT4 TNFAIP3 CCNG2 PSAT1 CHAC1 CEBPG LINC00273 KLF6 DUSP1 SLC2A1 CXCL2 DDIT3 CXCL8 CDKN1A HSPA6
ARHGEF2 NIBAN1 PTGS2 PSPH PDGFA INSIG2 PTX3 PCK2

Compound: gossypol
